# ESR2 knockdown 96h HA1E

Organism: Homo sapiens
Source: Enrichr library L1000 Kinase and GPCR Perturbations
Set type: genes differentially expressed after knockdown, knockout, mutation or overexpression of the named gene
Resource: https://clue.io/

Up-regulated or higher (300):
GPX5 OBSCN ADARB1 DNAJA4 SCN8A QTGAL WSCD2 FBXO40 ATG4B CEACAM6 TMEM144 COG2 ACKR5 LILRB5 HNF1A SAA3P ADAMTS6 MCF2 KRT19P2 FSCN2 ABCD4 FKBPL ZNF444 TBX6 ATP2B3
RBM12B-AS1 PSG1 DYRK3 MC1R ZZEF1 RPL10 SOX15 RPS15 RHO ZNF688 BTRC HIPK2 SLC52A1 CCDC71 SLC5A2 HAGH RGR NMRK2 KAZN ARSD MYO15A XCR1 BBS9 DSTYK ZNF771
ENOX2 MTNR1B CDIP1 ELL EVI5 CATSPERG FGFR2 DCAF4 HOXD9 TPMT PKDREJ ETV6 TSC2 OAZ3 CSNK1D KLHL35 NPY4R NAA60 MLN N4BP2L2-IT2 GABRR2 PRDM12 FBXL18 MGC2889 CNNM2
RPL18 KCNH1 GLP1R H4C7 HLA-DRB4 PLAAT1 ADCYAP1R1 MTFR1 EIF2B5 HOXB5 SYN3 CNTN2 GDPD2 RPS28 ZIC4 PCDHA10 C5 SLC49A3 USP29 ROM1 PDE7B DGKQ ZNF460 NEU2 LOC79999
FLJ20712 L3MBTL1 CCDC40 PCDHGA9 THRA SCNM1 PPAN TTLL5 MMP27 EXOC7 LAMA1 HDGFL3 ADD2 NOS1 NOX5 ZBTB7B LINC02249 DAGLA KEAP1 LYZL6 ACR ZMAT5 CCDC30 ZNF614 SIRT2
C19orf73 CDK5RAP1 MC3R WRNIP1 MON1B FBXW10B MVB12B TK2 IGFALS CREBBP MMP16 CYLC1 MAPK11 ZSCAN32 PCNX2 ACOT13 TEX41 SERPINA3 AZGP1P1 GABRQ FAS BRS3 CRYGB POM121L2 CDK3
CANT1 OR1F2P TXNRD3 TSSC4 IL22 GOLGA8G PRKACG GPR75 KHDC4 PVT1 RPL7 EDC3 DUSP21 GJA9 PSG11 ATF7 CSTA SHANK1 HCG4B TBCD ZNF287 FFAR3 ZNF280B LOC441204 PDZD7
TSSK1B INHA MED9 DHX16 CRLF2 TNP2 GUCY2F NUP50 ZNF221 TRPM8 FLRT1 IGH IQCK CEACAM4 CRHR1 ADAM18 GSTT4 ZC3H7B CFAP410 AFG2B ZHX3 DKFZP434A062 EMILIN2 KLHL18 CPN1
AOC4P ZNF778 DOC2B SLC9A3 LDLRAD4 CDX4 GRIN2B FSHB GNAT1 THAP4 VPS13B KLF17P1 SHANK2 MAGEA8 ZNF79 PIWIL2 GPR162 TRIM46 NR5A1 LOC400084 ISG20L2 FOXC2 TAF1C CPNE7 CAPN10
AVP MEP1B OR7C1 MGC2752 AXIN1 PMFBP1 BSDC1 ALX4 GPR45 SPATA2 SHBG MAP1A NDUFA10 HMX1 PDE9A MGAT3 FAM106A ZFHX2 SP3P BCL9 MTHFR PRR34 KIF25-AS1 CRACDL KCNC4
PAOX ECE2 APBA1 CT55 PRAMEF12 SSX5 GRIN1 WDR25 CROCC ADORA1 OTOF GPR4 UBE2O REG1CP LPL KRT37 S100A5 SLC6A11 ZNF280A NR4A3 THRB GPR27 EPHA5 SIRT5 INE1
ZNF277 CD2BP2 AGR2 CA5BP1 TPT1 SORBS2 CUL7 CHRNB3 MMP24 GIPR POLR3E LUZP2 RNF17 FKBP6 WDTC1 IL21 SLC22A17 MYF5 OXLD1 SDK2 CPA1 LPAL2 C5AR2 ZNF324 TBC1D29P

Down-regulated or lower (300):
ABCB11, ACSM1, ADGRB1, AFF3, AGFG2, AGPAT3, AKAP10, AKAP7, ANAPC1, ANGEL2, ANKRD36BP2, APBA3, APBB1IP, AQR, ARHGAP11A, ARIH2, ARSB, ASAP1, ATG7, ATP13A2, ATP6V0A2, ATP9B, ATXN3, AURKA, BCAP29,
BLTP2, BMP6, BMP8B, BRCA2, BTC, BTD, C1orf159, C5orf22, CASP8AP2, CCDC57, CCDC85C, CCHCR1, CCN1, CCNK, CDC23, CDC25C, CDK2, CDKL2, CDKN2B, CENPA, CENPI, CENPO, CEP164, CGGBP1, CHRD,
CIZ1, CNNM3, CNTRL, COG4, CSK, CTPS2, CYCS, CYLD, CYP20A1, DDI2, DDO, DGKE, DIAPH2, DIO3, DKC1, DLEU2, DNAJB12, DNAJC13, DNAJC16, DNM2, DOLPP1, DRD3, DSN1, DUS4L, DZIP3,
EIF5, EMC1, EPYC, ERAP2, ERC2-IT1, ETAA1, EXOC1, EXOG, EXT1, FAM184A, FBXO24, FGF17, FKRP, FOXE3, FOXL1, FOXN2, FXN, FZD7, GABRG3, GCGR, GEMIN2, GFI1B, GLMN, GMIP, GNAI2,
GOSR1, GPR107, GTSE1, GUF1, H3-4, H3C7, HAND2, HIPK3, HIVEP3, HMGB1, HNRNPA3P1, HNRNPC, HNRNPD, HNRNPDL, HNRNPU, HR, HTR1F, ID2B, IFNA2, IFNAR2, INKA2, INTS3, IQCB1, KCNAB2, KCNK7,
KCTD7, KDM4D, KDSR, KIAA0087, KRT33B, KRTAP5-9, LARP4B, LARS2, LAS1L, LENEP, LETM1, LILRA3, LIMK1, LMCD1, LMO1, LOC100129648, LRRC40, LTN1, MAP2K5, MARCHF6, MBD2, MCM3, MCM9, MFAP1, MINAR1,
MKS1, MRPL39, MTOR, MVP, NACA2, NADK, NCAPH, NCBP1, NCLN, NECTIN1, NF1, NIN, NKTR, NKX2-8, NLE1, NR2F6, NRF1, NUDCD3, NUP133, NUP160, NUP188, NUP54, OCLM, ONECUT2, OPA1,
OR10C1, ORC5, P2RX3, P2RY10, P4HA2, PAIP1, PBOV1, PCNA, PDIA6, PEA15, PFKL, PHF8, PHLPP1, PIAS2, PIGO, PIK3CG, PLCB2, PLCG1, PLK4, PMS2P2, PPIC, PPIL2, PPP3CC, PPP4R3B, PRKAA2,
PRKN, PRKRIP1, PRKY, PTCD3, PVR, QRICH1, RAD51, RAD51B, RAD54L, RBL1, RCC1L, RECQL4, RECQL5, REEP4, RERE, RIF1, RIN3, RINT1, RNF31, RPE65, RUNX2, SAFB, SDHB, SEC22A, SEMA4G,
SETD2, SETD3, SFT2D2, SH3BP2, SKA1, SLC19A1, SLC38A1, SLC43A1, SMARCC1, SMC4, SMURF1, SNAPC2, SNRNP27, SNRPA1, SNX4, SPTLC2, SQSTM1, SRC, SRPX2, SRSF7, SSTR1, STAG1, STAMBP, STAMBPL1, STEAP1,
SUPT16H, SUZ12, TACC1, TADA2A, TADA3, TAP2, TBC1D30, TBC1D8, TBL2, TBXAS1, TCF3, TCOF1, TIA1, TIMELESS, TMCO1, TMEM115, TMEM127, TMPRSS5, TNIP2, TNKS, TNPO2, TOP3A, TOP3B, TPRA1, TRAF2,
TRAIP, TREM1, TRMO, TSC22D4, TTC27, TTC31, TUBGCP5, TUSC2, TXNDC9, ULBP1, ULK4, USP39, USP5, UTY, VIPAS39, WDR62, WNT7A, XYLB, ZCCHC4, ZFY, ZKSCAN5, ZNF638, ZNF76, ZNF783, ZSCAN2
